Gene list: SP600125
Species: Homo sapiens
Database: Enrichr library Proteomics Drug Atlas 2023
Set type: proteins whose abundance changes after treatment with a compound
Resource: https://www.nature.com/articles/s41587-022-01539-0

Up-regulated or higher (146):
- ACAP3 (ArfGAP with coiled-coil, ankyrin repeat and PH domains 3)
- AEN (apoptosis enhancing nuclease)
- AGTRAP (angiotensin II receptor associated protein)
- AKR1C3 (aldo-keto reductase family 1 member C3)
- ANKH (ANKH inorganic pyrophosphate transport regulator)
- APLP1 (amyloid beta precursor like protein 1)
- ATF6B (activating transcription factor 6 beta)
- BAZ2B (bromodomain adjacent to zinc finger domain 2B)
- BBS10 (Bardet-Biedl syndrome 10)
- CAPN6 (calpain 6)
- CCNB1 (cyclin B1)
- CCND1 (cyclin D1)
- CDC6 (cell division cycle 6)
- CDCA3 (cell division cycle associated 3)
- CDPF1 (cysteine rich DPF motif domain containing 1)
- CENPF (centromere protein F)
- CEP290 (centrosomal protein 290)
- CEP72 (centrosomal protein 72)
- CHST3 (carbohydrate sulfotransferase 3)
- CIT (citron rho-interacting serine/threonine kinase)
- CLK1 (CDC like kinase 1)
- CLK4 (CDC like kinase 4)
- COL7A1 (collagen type VII alpha 1 chain)
- COMMD9 (COMM domain containing 9)
- CRACR2A (calcium release activated channel regulator 2A)
- CSNK1D (casein kinase 1 delta)
- CSNK1E (casein kinase 1 epsilon)
- CYB5A (cytochrome b5 type A)
- CYP24A1 (cytochrome P450 family 24 subfamily A member 1)
- DBT (dihydrolipoamide branched chain transacylase E2)
- DCLRE1C (DNA cross-link repair 1C)
- DEAF1 (DEAF1 transcription factor)
- DENND5A (DENN domain containing 5A)
- DNAH14 (dynein axonemal heavy chain 14)
- DONSON (DNA replication fork stabilization factor DONSON)
- DUSP6 (dual specificity phosphatase 6)
- E2F7 (E2F transcription factor 7)
- EIF4EBP1 (eukaryotic translation initiation factor 4E binding protein 1)
- ELK4 (ETS transcription factor ELK4)
- ENKD1 (enkurin domain containing 1)
- ERBB3 (erb-b2 receptor tyrosine kinase 3)
- ETV5 (ETS variant transcription factor 5)
- F10 (coagulation factor X)
- FADS1 (fatty acid desaturase 1)
- FAM199X (family with sequence similarity 199, X-linked)
- FBXO44 (F-box protein 44)
- FBXO5 (F-box protein 5)
- FGFBP1 (fibroblast growth factor binding protein 1)
- FHL1 (four and a half LIM domains 1)
- FLCN (folliculin)
- FOXM1 (forkhead box M1)
- GGACT (gamma-glutamylamine cyclotransferase)
- GPRC5B (G protein-coupled receptor class C group 5 member B)
- GPT2 (glutamic--pyruvic transaminase 2)
- GRB10 (growth factor receptor bound protein 10)
- GREB1 (growth regulating estrogen receptor binding 1)
- GRPEL2 (GrpE like 2, mitochondrial)
- HAL (histidine ammonia-lyase)
- HEXIM2 (HEXIM P-TEFb complex subunit 2)
- HFE (homeostatic iron regulator)
- HMCES (5-hydroxymethylcytosine binding, ES cell specific)
- HNRNPK (heterogeneous nuclear ribonucleoprotein K)
- IER5 (immediate early response 5)
- IFRD1 (interferon related developmental regulator 1)
- IFT70B (intraflagellar transport 70B)
- JRK (Jrk helix-turn-helix protein)
- KCTD1 (potassium channel tetramerization domain containing 1)
- KDM4A (lysine demethylase 4A)
- KIAA1958 (KIAA1958)
- KLF4 (KLF transcription factor 4)
- KLF5 (KLF transcription factor 5)
- KRT8 (keratin 8)
- LIPE (lipase E, hormone sensitive type)
- M1AP (meiosis 1 associated protein)
- MACC1 (MET transcriptional regulator MACC1)
- MDM2 (MDM2 proto-oncogene)
- MED31 (mediator complex subunit 31)
- MED8 (mediator complex subunit 8)
- MID1IP1 (MID1 interacting protein 1)
- MYC (MYC proto-oncogene, bHLH transcription factor)
- NABP2 (nucleic acid binding protein 2)
- NAV3 (neuron navigator 3)
- NCOA6 (nuclear receptor coactivator 6)
- NEIL1 (nei like DNA glycosylase 1)
- NET1 (neuroepithelial cell transforming 1)
- NIBAN1 (niban apoptosis regulator 1)
- NPHP4 (nephrocystin 4)
- NR4A1 (nuclear receptor subfamily 4 group A member 1)
- NRP1 (neuropilin 1)
- OASL (2'-5'-oligoadenylate synthetase like)
- OGFRL1 (opioid growth factor receptor like 1)
- PCLAF (PCNA clamp associated factor)
- PDCD4 (programmed cell death 4)
- PIP (prolactin induced protein)
- PLIN2 (perilipin 2)
- PRDM4 (PR/SET domain 4)
- PSAT1 (phosphoserine aminotransferase 1)
- PSPH (phosphoserine phosphatase)
- RFX5 (regulatory factor X5)
- RHOBTB3 (Rho related BTB domain containing 3)
- RPGR (retinitis pigmentosa GTPase regulator)
- RUBCN (rubicon autophagy regulator)
- RWDD3 (RWD domain containing 3)
- SATB2 (SATB homeobox 2)
- SERPINE1 (serpin family E member 1)
- SLC1A4 (solute carrier family 1 member 4)
- SLC38A2 (solute carrier family 38 member 2)
- SLC5A6 (solute carrier family 5 member 6)
- SLC7A11 (solute carrier family 7 member 11)
- SLC7A2 (solute carrier family 7 member 2)
- SMCR8 (SMCR8-C9orf72 complex subunit)
- SNAP91 (synaptosome associated protein 91)
- SNX13 (sorting nexin 13)
- SNX19 (sorting nexin 19)
- SPRY4 (sprouty RTK signaling antagonist 4)
- STYK1 (STY kinase 1)
- SULF2 (sulfatase 2)
- SYCP1 (synaptonemal complex protein 1)
- SZT2 (SZT2 subunit of KICSTOR complex)
- TACSTD2 (tumor associated calcium signal transducer 2)
- TADA2B (transcriptional adaptor 2B)
- TBC1D22B (TBC1 domain family member 22B)
- TCF12 (transcription factor 12)
- TMEM39A (transmembrane protein 39A)
- TMUB2 (transmembrane and ubiquitin like domain containing 2)
- TNS4 (tensin 4)
- TP53 (tumor protein p53)
- TPGS1 (tubulin polyglutamylase complex subunit 1)
- TRAF5 (TNF receptor associated factor 5)
- TRIB3 (tribbles pseudokinase 3)
- TTC31 (tetratricopeptide repeat domain 31)
- TUBE1 (tubulin epsilon 1)
- UBL7 (ubiquitin like 7)
- ULBP1 (UL16 binding protein 1)
- UPP1 (uridine phosphorylase 1)
- VSNL1 (visinin like 1)
- WWC1 (WW and C2 domain containing 1)
- ZC3H3 (zinc finger CCCH-type containing 3)
- ZNF174 (zinc finger protein 174)
- ZNF217 (zinc finger protein 217)
- ZNF280B (zinc finger protein 280B)
- ZNF408 (zinc finger protein 408)
- ZNF469 (zinc finger protein 469)
- ZNF8 (zinc finger protein 8)
- ZNF888 (zinc finger protein 888)
- ZSCAN26 (zinc finger and SCAN domain containing 26)

Down-regulated or lower (147):
ABHD3, ACTBL2, ADAMTS7, ADGRF1, AKAP12, ALDH1A1, ALDH1A2, ALDH1A3, ALK, ALS2CL, ANK2, ANKRD46, APPBP2, ARHGEF4, BAG3, BAIAP3, BCL6, BLOC1S3, C2CD4C, CCDC102A, CCNY, CDC42EP2, CDK6, CDKN1B, CLIP2,
CLTB, CLU, COA5, CREBZF, CYBA, CYP1A1, DAP, DKK1, ENTPD2, F13A1, FBXL2, FBXL6, FBXO33, FHIT, FIG4, FN1, FTH1, FTL, GRAMD4, GUCD1, H1-0, HBA1, HPCAL1, IDI1, IFNGR1,
IGFBP6, IL10RB, IL17RD, IPMK, IRF6, ITM2B, JUN, KBTBD8, KCNAB2, KCNK1, KDELR2, L1CAM, LAMC2, LAPTM4A, LYSMD3, MAP1LC3B2, MAP2, MID2, MOSPD3, MSMO1, MT1E, MT1X, MT2A, NADK, NCOA1,
NCOA4, NDFIP1, NDFIP2, NIPA1, NPTXR, NRBF2, NUDT18, OPTN, OSMR, OSTF1, PAH, PLCD1, PLEKHF1, PPP1R15A, PPP2R3A, PRMT2, PSAP, PSME1, PTGES, PTPRD, PTPRS, RAB3D, RABEP2, RAP1B, RCAN3,
RETSAT, RHOD, SDC4, SDCCAG8, SEMA7A, SENP7, SERINC5, SMAD3, SNX10, SRF, SRSF9, STARD5, STMN1, STMN2, STMN3, TAF1L, TAGLN, TANC2, TANGO2, TBX3, TGFBR3, TIMP1, TMBIM6, TMC7, TMEM222,
TMEM51, TNFAIP1, TPPP, TRIM29, TRIM3, ULK1, UQCR10, USB1, USP19, UVRAG, VGF, XBP1, YDJC, YIF1A, ZC3H6, ZCCHC24, ZFP36, ZNF12, ZNF22, ZNF503, ZNF711, ZNF746
